Gene set: CPC014 SKB 24H-s1205-10.0
Species: Homo sapiens
Database: Enrichr library LINCS L1000 Chem Pert
Set type: genes differentially expressed after treatment with a drug or compound
Resource: https://clue.io/

Up-regulated or higher (89):
ECPAS, DIPK2B, YRDC, PTGDR, NOX4, CCNC, LMX1B, TG, C6orf62, ELK4, HSPG2, GNA15, ITGB4, ADRA2A, SERPINA6, IFNA10, CBFA2T2, NUCB1, L1CAM, PGGT1B, ETF1, LOC100508797, ENPP1, NPAS1, RETSAT,
DNAJC6, LMO4, CALU, DPF2, ITGA8, ZNF443, APAF1, PRKCI, BLTP1, SNRPD3, CCND2, NPAS2, WSB1, ATP5F1D, NUP42, CCDC7, TSR3, KIF22, GABRP, BBX, PPP1R15A, PUS7L, NUP214, DSP, HLA-DRA,
OLFML2B, HUS1, EPS15, ALDH3A2, ALOX5AP, IGSF3, CD68, TAF6, KLHL20, NRSN2, ZNF329, ITGA2B, LAMP2, ZNF493, CHML, KIR3DL1, ANAPC5, AAGAB, DICER1, LPAL2, APMAP, IPO7, ALMS1, CDC14B, ZNF10,
IFT27, IFT20, CYP1A2, KCNJ12, DPT, IREB2, SEC63, APOA1, BBIP1, KLK13, ORC1, MRPL24, NRTN, ATP6V0C

Down-regulated or lower (103):
ABCA2 ACKR5 ADAP2 ADH5 AGO1 ALDH7A1 AMACR AMDHD2 AP5S1 APOE ARHGAP25 ARHGAP33 ARID4A ASGR1 ATF6 ATXN7L1 AURKA BCR BNIP3L BRD4 BSPRY C5 CALM1 CCDC144A CD33
CDHR1 CEACAM5 CEACAM8 CEP83 CHIC2 CHRNA6 CLDN18 CNOT4 COQ8A COQ8B CORO1A CREB1 CROCC CRYZ CT62 CTNND1 CUL4B DCC DR1 DYNC2LI1 EEF1D EGFR EGR1 EIF4A1 EPRS1
FAM163A FASTKD2 FCAR FKBP4 FKSG49 GDPD5 GLP2R GMFB GPC1 GPR65 GRB10 GRM1 GYS1 GZMB H4C4 HPRT1 HSD17B11 HTRA1 KLHL21 LCOR LHX1 LINC01558 MAIP1 MAPKAPK2 METRN
MPC1 MRPS2 MUC1 NOP14-AS1 NOSIP NRIP1 OXA1L PLS1 PSMD2 PTK2B RAB11B RAI14 RECK RHOV SGCB SHB SMC1A SOX11 STAT3 SYNGR3 TBP TCEA2 TMEM258 TPD52L2 TUBB6
ZKSCAN5 ZMIZ1 ZNF586
